Diphenhydramine_MIA PaCa-2
Homo sapiens, Harmonizome dataset Tahoe Therapeutics Tahoe 100M Perturbation Atlas

Diphenhydramine perturbation in MIA PaCa-2 cell line (Tahoe Therapeutics)

Set type: drug perturbation
Association: gene-drug perturbation associations by differential expression of gene following drug perturbation
Measurement: gene expression by RNA-seq

Increased expression (100):
- ERRFI1 (ERBB receptor feedback inhibitor 1)
- HSP90AA1 (heat shock protein 90 alpha family class A member 1)
- VIM (vimentin)
- HSP90AB1 (heat shock protein 90 alpha family class B member 1)
- TMSB4X (thymosin beta 4 X-linked)
- NPM1 (nucleophosmin 1)
- EEF2 (eukaryotic translation elongation factor 2)
- FTH1 (ferritin heavy chain 1)
- CENPF (centromere protein F)
- RAI1 (retinoic acid induced 1)
- GPRC5A (G protein-coupled receptor class C group 5 member A)
- PSD3 (pleckstrin and Sec7 domain containing 3)
- MACF1 (microtubule actin crosslinking factor 1)
- KTN1 (kinectin 1)
- EZR (ezrin)
- DST (dystonin)
- HSP90B1 (heat shock protein 90 beta family member 1)
- AHNAK (AHNAK nucleoprotein)
- MKI67 (marker of proliferation Ki-67)
- MT2A (metallothionein 2A)
- ITGB1 (integrin subunit beta 1)
- STAT1 (signal transducer and activator of transcription 1)
- TOP2A (DNA topoisomerase II alpha)
- FMNL2 (formin like 2)
- PGK1 (phosphoglycerate kinase 1)
- UACA (uveal autoantigen with coiled-coil domains and ankyrin repeats)
- LDHA (lactate dehydrogenase A)
- HIVEP3 (HIVEP zinc finger 3)
- DNAJC5 (DnaJ heat shock protein family (Hsp40) member C5)
- DYNC1H1 (dynein cytoplasmic 1 heavy chain 1)
- ENO1 (enolase 1)
- IGF2BP3 (insulin like growth factor 2 mRNA binding protein 3)
- SRRM2 (serine/arginine repetitive matrix 2)
- CANX (calnexin)
- BCAR3 (BCAR3 adaptor protein, NSP family member)
- ATP2B4 (ATPase plasma membrane Ca2+ transporting 4)
- PTMA (prothymosin alpha)
- MYH9 (myosin heavy chain 9)
- BNIP3L (BCL2 interacting protein 3 like)
- SET (SET nuclear proto-oncogene)
- EREG (epiregulin)
- ARHGAP5 (Rho GTPase activating protein 5)
- SLC20A1 (solute carrier family 20 member 1)
- GBE1 (1,4-alpha-glucan branching enzyme 1)
- HSPD1 (heat shock protein family D (Hsp60) member 1)
- EMP1 (epithelial membrane protein 1)
- HNRNPA2B1 (heterogeneous nuclear ribonucleoprotein A2/B1)
- TRIP12 (thyroid hormone receptor interactor 12)
- TXNRD1 (thioredoxin reductase 1)
- UAP1 (UDP-N-acetylglucosamine pyrophosphorylase 1)
- AHNAK2 (AHNAK nucleoprotein 2)
- TXNIP (thioredoxin interacting protein)
- SON (SON DNA and RNA binding protein)
- HSPA8 (heat shock protein family A (Hsp70) member 8)
- RACK1 (receptor for activated C kinase 1)
- EIF4G1 (eukaryotic translation initiation factor 4 gamma 1)
- PCBP2 (poly(rC) binding protein 2)
- PRKDC (protein kinase, DNA-activated, catalytic subunit)
- DOCK11 (dedicator of cytokinesis 11)
- MYOF (myoferlin)
- CD44 (CD44 molecule (IN blood group))
- ADAR (adenosine deaminase RNA specific)
- SYNCRIP (synaptotagmin binding cytoplasmic RNA interacting protein)
- AP2B1 (adaptor related protein complex 2 subunit beta 1)
- TOP1 (DNA topoisomerase I)
- SYNE2 (spectrin repeat containing nuclear envelope protein 2)
- TM4SF1 (transmembrane 4 L six family member 1)
- FLNB (filamin B)
- SLK (STE20 like kinase)
- TPR (translocated promoter region, nuclear basket protein)
- CAPRIN2 (caprin family member 2)
- TPI1 (triosephosphate isomerase 1)
- F2R (coagulation factor II thrombin receptor)
- HNRNPU (heterogeneous nuclear ribonucleoprotein U)
- ARRDC3 (arrestin domain containing 3)
- ANKRD12 (ankyrin repeat domain 12)
- MYO10 (myosin X)
- ADGRG6 (adhesion G protein-coupled receptor G6)
- RPS2 (ribosomal protein S2)
- CSNK1A1 (casein kinase 1 alpha 1)
- ANXA1 (annexin A1)
- USP9X (ubiquitin specific peptidase 9 X-linked)
- YWHAQ (tyrosine 3-monooxygenase/tryptophan 5-monooxygenase activation protein theta)
- XPO1 (exportin 1)
- ANKRD36 (ankyrin repeat domain 36)
- PLK2 (polo like kinase 2)
- PRRC2C (proline rich coiled-coil 2C)
- MSN (moesin)
- H1-0 (H1.0 linker histone)
- SF3B1 (splicing factor 3b subunit 1)
- PODXL (podocalyxin like)
- RERE (arginine-glutamic acid dipeptide repeats)
- YWHAG (tyrosine 3-monooxygenase/tryptophan 5-monooxygenase activation protein gamma)
- EIF4G2 (eukaryotic translation initiation factor 4 gamma 2)
- RRM2 (ribonucleotide reductase regulatory subunit M2)
- SOCS6 (suppressor of cytokine signaling 6)
- WWTR1 (WW domain containing transcription regulator 1)
- KLF6 (KLF transcription factor 6)
- HSPA9 (heat shock protein family A (Hsp70) member 9)
- MYH10 (myosin heavy chain 10)

Decreased expression (100):
GAPDH, TP63, NFAT5, HLA-B, TPT1, CADM2, TMSB10, HSPA5, SMURF2, ZDHHC14, EGR1, SEMA3A, SEMA3C, RAB7A, GNB1, TNS3, IMMP2L, SCD, WSB1, EPHA4, EFNA5, HMGA1, RPL28, RPL31, RPL36A,
SOD2, PDE10A, TMEM123, IFIH1, RIGI, DLG1, RPL38, RABGEF1, RPS23, RPS29, IARS1, RPS24, HERC4, CSMD3, NUFIP2, RPL36, RPL35A, ABTB2, P4HB, IL1RAPL1, PTK2, GNAS, HDAC9, MAP1LC3B, RPS25,
RPS10, CNOT1, TIMP2, WARS1, ZSWIM6, SLC25A37, TAPBP, RPS6, RPL34, RPL27A, ZFAND3, FTL, ECE1, UBAP2, BICD1, FBXO11, RPLP2, ARIH1, HSPG2, ZNF644, RPS28, RPS21, RPS15, MCTP1, CAMTA1,
TSC22D2, ZNF207, FUS, CLIP2, TRIM56, RPS19, HLA-A, ZC3HAV1, TGM2, ENOSF1, LRRC49, RPLP1, ATP2A2, DPH6, CMSS1, CYB5B, DNAH14, SP100, EPB41, PARP14, ZCCHC7, ASTN2, OLA1, MKLN1, RYBP
